# GSE185519 3 V 0 GILTERITINIB HUMAN

Organism: Homo sapiens
Source: Enrichr library RummaGEO DrugPerturbations 2025
Set type: genes differentially expressed after treatment with a drug or compound
Resource: https://rummageo.com/

Up-regulated or higher (1407):
DRG2, ICOSLG, AGK, FAM221A, OPHN1, ABHD17C, RBM22, UNG, URAD, BRD2, OSER1, IGBP1, UCP3, IL12RB2, WBP1L, ADAP1, HDIP1, FN1, COLQ, LPCAT2, TYRO3, SERPINB8, SLCO1B1, LPAR6, TMEM65,
EPB41L3, COMMD3, ZDHHC21, CARD10, FNBP1L, CEP70, MOB1A, CHLSN, MAML1, SH2B2, AKR7L, LGALS9, CEP170B, JPT2, HLA-DRA, SLC43A1, PHF10, ST13, ZNF362, MCM5, ASCL2, PSMD2, APOBEC3G, DHTKD1, SUN1,
CHRFAM7A, LRRN2, PSME2, FAM114A2, KDM5C, FLT3, DHX34, HLA-DRB1, RPS26, LETMD1, NDUFS4, ATL2, LPAR2, RPS13, MT1H, LMO4, UBN1, TAPBP, FZD9, SOCS2, CDK7, GAMT, RECQL4, FBRS, FUT7,
CHST14, CRIPT, P3H4, SLC9A7, TMEM70, TLR9, MRPL16, PRDX1, SELENOW, ETFBKMT, TENT2, EFNA5, UBASH3B, SGPP2, HNRNPH1, CNOT8, COG4, MTG2, STAU2, HMX3, SLC9A3, GRHPR, RNF34, SLC37A3, CCM2,
EHD1, ECM1, JARID2, CAPN1, PPP2R5A, SRD5A1, ZFP36, HESX1, IGFBP4, ZDHHC2, FIBCD1, SRP19, OGDH, HNRNPA1, NUMB, MOSPD3, MRPS15, MOCS2, SLBP, ZCCHC17, CCNG2, MYOF, ZDHHC7, FBXO16, MS4A4A,
KDM2B, HSD17B12, TMEM176B, CLINT1, TNS3, ERV3-1, PDLIM1, AACS, ADAMTS16, ZFP36L2, GCAT, SETDB2, FOS, SPINDOC, RPL19, PGM1, TRIM7, MSLN, ALDH4A1, NFKBIZ, RNASET2, DMRTC1B, ZNF696, IGSF3, TMEM102,
ZBTB35, JADE2, CSPG4, C2CD2, MPO, NME3, LILRA1, TENT4A, ZC3H7A, MEF2D, DHX57, BID, ZNF485, MTRR, GLRX, BRCA1, PRUNE2, CDCA7, LRRC45, TMEM121B, QARS1, LCLAT1, LARP7, MTMR12, ZCCHC24,
ARL10, NTN3, SLC49A3, KCNK6, C11orf21, SHQ1, NLRP3, TOX2, BRAT1, METTL9, GPSM1, ST6GAL1, MTFR1L, ZNF556, DZIP1, NLN, CCDC186, MRPS30, MLEC, ZNF157, KDF1, POLDIP3, EBF3, OGFOD2, INPP5D,
GGA2, GOLGA8J, FES, TXNIP, STMN3, TMEM168, LAMC1, SERTAD3, PTPRN2, CYB5R2, ADNP, TANGO2, ARHGEF33, ZFTA, PYDC1, KIF2A, BEST1, NSMCE4A, KANK1, SLC22A16, LILRB2, ADORA2A, C5orf24, ELP2, ST8SIA6,
GALNT12, EIF3K, CARD6, SBF2, NSUN2, RCN1, PAQR7, SLC12A5, SEC14L2, KCNG1, NEURL1B, LPIN3, FGD3, HLA-E, F3, MELTF, ARPC3, MPZL1, BDH1, MRPL12, STK17A, CYTH4, CUTC, RACK1, CNTNAP1,
PDK2, RMP24, RGS14, BMP8A, STK39, UBP1, LTC4S, ANKRD33B, PHLDB3, DNAJC4, RPS23, EXO5, UBE2Z, ARHGAP30, MEIS1, LMO7, TBX1, COL8A2, PAIP1, KIAA0930, OR6C4, SPECC1, ZBTB44, SEC61A2, GNA12,
TMEM14C, RPP40, GCHFR, MTERF4, COQ7, COX4I1, GGT1, CYB5R3, ERCC2, CYBA, NDUFS3, RCAN1, ANP32A, TP53RK, GRAMD1A, LRRC75B, BCL7A, TAC4, CYRIA, PRMT7, ING4, TENT5C, DOCK2, ZC3H18, SKP1,
AGPAT3, DDX46, RABL6, ST8SIA5, PTPMT1, SORCS2, FAM53A, APOBR, PAPLN, ATP2A3, DTYMK, NVL, GDPD5, ADAMTS10, DCP2, ZMAT2, CXCR2, TIFAB, IVD, PPIE, RAMP2, METAP1D, NUP133, SAFB2, C9orf40,
PAPSS1, CCDC28B, SNX24, ZNF440, TMEM38B, CLPTM1L, NUP155, ING3, ECI2, GOLGA6L9, HOXA9, NADK2, CENPM, CASP6, TRAPPC8, DSN1, SHB, INTS8, IL17RA, ATPSCKMT, ANKDD1B, IRF5, ARHGAP44, LANCL3, ZFP62,
ZACN, RCBTB1, E2F2, OR2A1, TNNI1, RAB34, ARHGAP9, MAPK1IP1L, PCGF6, POLR1A, BRD9, MAFK, TBC1D10C, MRPL54, IL12A, CHIC1, TMEM8B, SLC2A4RG, TOR1AIP1, NFKBIA, BTN3A2, DENND5B, ZMYND11, CD163L1, IRF1,
LHFPL2, CNIH4, RAB4A, AK1, SARDH, EPB41L4B, AKR7A2, PABIR2, TARS2, CNPY3, BMP10, PKN1, TTC28, EVL, THRA, MBOAT7, PAIP2, TNFRSF14, CENPI, SRP14, PSMB10, RAD50, KCNH8, IRF3, STOM,
SH3BP4, CUX2, ZMAT5, CLK4, SNAP25, CARD11, DLL1, CRYBG1, PHKA2, RNF40, AP3B1, ARHGEF2, CDRT15, UTP6, CERS1, ISYNA1, NLRC5, POLR2G, PFKFB2, SARM1, TSEN34, PRXL2B, ZNF512B, PLEKHH3, TLK1,
PARP8, FBXO4, ALDH16A1, GPX1, BCKDHA, FHDC1, SLC45A3, LMO2, HLA-DQB2, EMB, PRG2, NDUFB11, EGFL8, CKLF, NKD2, RNF125, SH3GLB2, SLC27A2, F8A3, MGLL, RIPK3, CD74, TFR2, WDTC1, NCF1,
TRIM41, CPEB2, NUMA1, CCDC92, UQCRQ, ZNF100, TENM3, SLC16A3, PARVG, CPNE7, MRFAP1, MPEG1, TMEM106C, ARMC5, OGDHL, NDST1, PREX1, SLC12A7, IL32, SLC25A30, EIF4A3, SULT1C4, TRIM26, ARHGAP26, EIF2S3,
ERFE, TUBB4B, RAB40B, TONSL, ANKH, FAM13B, LRP11, GOLPH3, DEPDC1B, UBA7, CD7, TAGLN, PITPNC1, GPATCH4, SNCG, HCK, PEX26, AKT3, NDUFA9, ECHDC3, NIPA1, URM1, NOSIP, EMID1, APOBEC3B,
ATL3, FUNDC2, SAPCD2, PLXNC1, HBEGF, MICAL2, FAHD2B, TIMM23, PSMD1, TBCA, CHRNB1, AKIRIN1, GPR20, RNPEP, IBA57, PPP1CA, MED10, NAT8, ZMYND10, PDE7A, EEF1A2, AHRR, NCOA4, HCLS1, TNS1,
TCF15, SATB1, RHOG, MCM4, RBKS, RPL13A, RUBCNL, CEP95, NDUFA6, IL2RG, NAAA, CDHR1, P2RY6, ACP3, ITGAL, TBC1D9B, ARL6IP6, CCR7, CD180, RAP1GAP2, ZNF516, CLIP2, WDR4, SLC45A4, ARL11,
LLGL1, TACC2, CCL23, SORT1, MAP3K3, PGAP4, HEYL, WDR47, PRXL2C, SRPK3, YBEY, PBX3, INF2, ABCB10, IGSF10, KCNN2, PTPN9, GP9, MZB1, STAT5A, LIMD2, OSBP2, CPPED1, NREP, PLB1,
TRPV2, BRIX1, CALM1, CES1, MED12L, WIPF1, KLHL13, IL16, PSMA3, SLC9D1, DACH1, MUC19, GSN, PCYOX1L, NDRG3, KRTAP5-10, HSBP1L1, ICAM2, B9D2, PSME1, NFIX, DNAJA4, NCKAP1L, CROCC, PECR,
SUOX, GIPC3, SPEF2, NRGN, STING1, TNFRSF8, NCAPD2, OCIAD2, CHAF1B, HOXA10, GPBP1, TTLL3, GPR68, RTL6, UBE2I, LRRC69, SMIM19, UBE2J1, NDUFS6, ADSS1, JCAD, MVP, MRPL33, ZNF664, ANXA6,
BMP8B, CLTB, RIN3, POLG2, MYO1G, SENP6, LANCL2, HS3ST3B1, OTULIN, SMN1, KCNMA1, MXD4, TMEM191C, RNF44, TP73, SCX, THG1L, CADM1, PDCD6, ATP9A, NECTIN1, PACS1, TNIP1, SH2D3C, CRYBB1,
TTC38, DNAH10, PTK2, KDM8, ST8SIA4, DMRT1, ARMC6, MAT2B, PPP1R3G, CFAP263, LTK, HNRNPLL, IKZF1, POLR3C, GNAI2, HNRNPU, OXCT1, PTTG1, TVP23B, FAM53B, DYNLT3, SPIN3, IRF8, STK10, PSMB9,
FBXL20, ABHD14B, GABBR2, DENND4B, PPP2R2D, CNPY4, UTF1, PRKAA1, ECHS1, AFF4, NDUFS7, ARL4C, TSPYL1, MAP4K2, SIPA1, PYCARD, VAMP3, SHOX2, TCF7L1, SPG7, QDPR, KATNAL2, PDCD7, PHACTR3, WDR12,
HOXA11, TARDBP, AKR7A3, PCDHB11, DST, PPP2CA, SPINT1, ZFPM1, TRIP13, KIF20A, RTL8C, TALDO1, PNRC2, FAM50A, ARHGAP33, SLC25A19, GIMAP2, FRMD4B, LILRA2, MFN2, ICE1, RNASE6, ANO7, TBCD, CFAP119,
MOB3A, RASGRP4, DIRAS1, HMGN1, SLC25A29, CHCHD10, FAM32A, JAG2, NRG4, NMUR1, PCBP4, ZFR, SAMD10, ACO2, CFAP410, SH3TC1, BIN2, AP1S3, ERBIN, IGFBP7, SLC25A23, LMBRD2, GRB2, C11orf98, ZNF585A,
UPF3A, CARD8, TGM5, TNK2, APOC2, CCNG1, ZNF491, TUBA1B, FGL2, CST3, RNF14, COL24A1, APBB1IP, ABTB1, NCAM2, FBXO17, DNPEP, LAIR1, ZNF618, EPS8L2, CCDC154, MARCHF6, SLC52A2, ABCA2, YWHAQ,
ZNF503, TSHZ1, PLD4, RNFT1, NINL, RET, GHDC, NAA50, SHANK1, CLYBL, TMEM74, ARHGAP17, MBNL2, HOXA6, NOTUM, TRAP1, CCT5, TEAD2, ZSCAN16, XKR8, PPP1R3A, YPEL3, CCL28, CDC42SE2, ARMH1,
NDUFS8, NHLRC1, HPRT1, PSPC1, STK25, TRIM5, PLG, CCL25, UBTD2, KCNC4, HOXA4, RDH5, NLRP2B, ZC3H4, MACROH2A1, RALGPS1, STARD13, PPM1G, KRI1, DYNC1I2, AASDHPPT, TNFAIP2, OR2T12, HTATIP2, MAGEF1,
NCOR2, PDHA1, POLR2J3, NUDT14, SLC37A1, CCNE1, PIK3R6, MRTFA, TRIM52, SUV39H1, ARPC4-TTLL3, CEP72, CCNB1, SIX3, TDRD7, CASP1, HACD3, FUOM, SERPINB6, HDAC7, CNTRL, LRRC26, COL1A1, DNMBP, EXOC3,
ARFGAP2, BUB3, FASTKD3, NFATC2, TMEM248, SUPT5H, GSTP1, GPC3, IFNGR2, CTDP1, UBE2B, WDR70, HMGCR, AMMECR1, HOXA5, IER3IP1, C5orf34, CTSH, YOD1, STOX2, SLC6A13, MBD1, DNAJB1, AOC1, SYK,
TMEM235, CTPS2, COL27A1, CNN2, METTL21A, KGD4, TMA7, BTG1, PITPNM2, ACADS, SPINK2, PAN3, PTRHD1, TK1, ABCC8, RNF138, WDR76, TNF, APLP2, LINGO1, SOAT1, FOSL2, FLII, HMX2, DYSF,
LTB, NDUFA2, HSPA9, HAUS7, SF1, ALYREF, LGALS12, RBBP4, LRG1, ARHGAP23, AGMAT, SLC26A8, TSPAN17, ATP5PB, GNB5, CSRP3, NSA2, ELOVL6, DNPH1, IRAG2, DPEP2, FOXRED1, MOGAT1, ARMCX6, GPR65,
PARL, SEMA6A, SIGLEC7, GRK6, DBN1, QTRT2, MICB, ANXA2R, ARHGAP27, INPP4B, CD44, DTX4, OTULINL, NOP16, ANKRD55, PCDHA6, KRT18, OPRK1, HSPA4, NGRN, SS18, GOLGA2, HOXA7, FYB1, CALM3,
ATP2A1, PXMP2, PLCB2, LRRC20, SLC25A1, HINT1, WDR82, IGLL5, CELF1, NAA38, CCDC51, STK16, PDLIM2, ZFPL1, DROSHA, EGLN1, ERAP2, TNFRSF1B, SLC25A4, HSPH1, TSPAN32, PTMA, RUNX2, KLC1, COL9A2,
ZNF559, CDKN2C, PLCXD1, FCRLB, RERE, RRAD, ABHD3, PUF60, FGFRL1, ETS2, CEP250, SAR1B, ZBTB7A, ZNF718, TRAPPC13, STIM1, HIGD2A, FA2H, DCAF6, RNF144A, NIPSNAP2, SAR1A, DHRS9, CCDC61, CUL9,
CLASP2, CCDC125, NFATC2IP, SPATA31C2, SMIM10, NEFH, KCNJ12, MMP2, MRPS27, CDK14, IL12RB1, ARF5, MIER2, CASP3, IFNLR1, TPD52, PKNOX1, PTMS, COTL1, EPHX2, HDHD3, ZNF532, MMAB, SATB2, HMGCS1,
DDX41, UFC1, MICAL1, CCDC127, SHISA2, PLIN4, ADD1, CMTM3, GPR183, MEF2C, CAMKK2, NFATC1, GALT, NFS1, STRA6, BASP1, ID2, IGSF1, FAM3B, PITPNM1, EDA2R, CDC23, DAZAP2, MTREX, PFKL,
WAS, DCAF12, BARX1, CD300LB, B3GNT7, SMC1A, SMYD3, POU2F2, WDR26, AIFM2, TARS1, HRC, TEC, TNFAIP8L2-SCNM1, MYO6, EXOSC6, ASIC3, ABTB2, CALCOCO2, PMFBP1, HPD, NOP2, TPPP, GIPR, LMAN2,
RESF1, ARHGAP19, HMGN2, BAG1, METRN, BEND6, RHOBTB3, KIT, TARBP1, PCNT, ATP5F1A, TRNAU1AP, ADAMTS9, FAM117B, CERS2, SLTM, TMEM9, ATP5PO, SNORC, ADI1, ZNF785, SORBS3, SREBF2, TASL, HSD17B8,
SDHD, MARCKSL1, TOMM20, PLEKHA5, HDAC3, MGST2, MOGAT3, UXT, OAZ2, MRPL4, ZNF530, HLA-F, ZNF334, UBE2D2, SNRNP70, NOP58, FGFR3, ZNF142, PSMB8, FRAT2, TTC7A, AMDHD2, WDR55, RUFY1, BMP4,
CFL2, HENMT1, HLA-B, TMEM237, PPWD1, KLHL23, GMFG, UBC, GNL1, GLYAT, CIITA, SPIB, TMPRSS9, LRRC27, CACNB1, DMAP1, PTGIR, RPL37, FUT4, HOOK3, HS6ST1, PCYOX1, TM9SF2, MS4A4E, NDUFS2,
TIPARP, MALT1, SUB1, YEATS2, UBXN8, ENGASE, RNF167, DOK3, C1QTNF3, MYBPHL, TMT1A, ATF6B, PLPP6, CBFB, H2BC12, RCC1, STX18, UBE2G1, KIF26B, VDAC3, SEL1L3, GPSM3, LBX2, ISOC2, FBXO38,
CIMAP3, TLE5, MCCC2, CD302, WWC1, CHMP4B, ERC2, COQ9, RIMOC1, PINLYP, ELOC, RASSF7, ZNF529, BRF1, EPHB3, UPF2, NOTCH1, MS4A6A, FNBP1, CLSTN1, TMEM167A, KCNN4, IRF2BP2, PFDN1, TACC3,
SDK2, FZD5, UBE2L6, REXO4, PPIP5K2, RTF1, MARK2, CTSG, CXXC5, ZFYVE19, DLL3, NLRC3, LMNB1, TTC33, HOXA3, HLA-C, CAPN12, ATG9B, CSF3R, NDUFV1, SLU7, LRRC43, RICTOR, DLX2, PGAP3,
KIF13B, GOLGA8M, TP63, SEPHS2, MRPL45, CRAMP1, JUP, OAT, NAXE, ITGA4, RHOT1, CANX, GALNT14, MICOS10-NBL1, CLEC18C, ZNF518B, LPCAT1, DIPK1B, ECHDC2, KDM3B, DHODH, MSX2, VAMP8, LFNG, ATP5IF1,
ACSF3, CARMIL2, C5AR2, SMIM1, RPL26, THUMPD1, FGD4, PBX2, NCALD, RPS20, SNTA1, SCUBE1, INPPL1, DBNL, PKN3, MYCBPAP, CARHSP1, SMN2, CENPH, PRDM10, RAB27A, ZSWIM7, ACOX3, EPOR, SDHA,
RSPH6A, FAM53C, NIPBL, WDR41, RMND5B, SNTN, HNRNPM, EVI5, GMIP, RXRA, PNPLA7, TERF2IP, NR1D1, COMMD3-BMI1, LCN9, KYNU, TNNI2, CD177, SETD9, SKIDA1, RPS6KA4, S100A4, H3C7, RCSD1, ZNF521,
DRC4, IDH3B, APEX1, TNFSF15, ABHD15, MYO18A, BEX2, NHERF2, F8A2, ARHGAP1, HNRNPA0, FUCA1, TRIM60, CBX7, ASPNAT, PELP1, DNAJA1, PLPP7, AXIN1, SNX25, ZNF200, SNRPD3, TRIM8, ZNF671, FCHSD1,
VPS11, RPAP1, ZNF622, SCARA3, PWWP2A, LAMTOR2, KLHL4, PREB, PLPPR2, GFM2, HDHD2, GCNT1, LPAR5, ACAP1, PDCL, TOMM22, PCDHGC3, DPH5, GTF3C5, AIMP2, SH2B1, CCDC169-SOHLH2, SEPTIN6, PLIN3, NECAP2,
UBL7, CLCN1, PPARGC1B, CDC42EP3, C5orf22, DLX1, SLC2A1, HOMER3, B3GALNT2, MRPL36, ZDHHC11B, ARHGEF3, DAPK1, DNAJC21, MPND, RPS14, USP27X, ERCC6L2, LRFN1, IGFLR1, DEPP1, ADCY9, LILRB1, PLAC8, SEPSECS,
NNT, PTPRF, ANKRD44, FCER1G, FAF2, AFF1, TTC1, CNTN4, CMTM6, CLSTN2, MRPL40, HSPA1B, ALKBH7, CCNDBP1, RPSA, CPM, DHFR, TCOF1, PSTPIP2, PLAGL1, PCDHGA11, CLEC2D, IL3RA, ENDOG, MTMR9,
FKBP8, PXMP4, TOR4A, ZBTB33, SHISA7, BTN3A3, MTMR14

Down-regulated or lower (948):
A1BG, AARS1, ABCA1, ABCA5, ABHD4, ACACA, ACAD11, ACSM1, ACSM3, ACSS3, ACTN1, ACVR1B, ADAM22, ADAM9, ADAMTS1, ADAMTS5, ADAMTSL4, ADGRB1, ADGRE5, ADGRG3, ADGRL3, ADIPOR2, ADM2, ADRB1, AFDN,
AFG1L, AGBL4, AGFG1, AGPAT4, AIF1, AIG1, AIRE, AK4, AKIRIN2, ALAS1, ALDH18A1, ALDH1L2, ALKBH3, ALPK1, ALS2, ANGEL1, ANKEF1, ANKRD11, ANKRD18A, ANKRD22, ANKRD52, ANO5, ANO9, ANTXR2, ANXA1,
AP2S1, APOBEC3F, APOC1, APOE, APOL4, APOL6, APP, AQP3, ARAP3, ARHGAP15, ARHGAP32, ARHGEF10L, ARHGEF11, ARHGEF12, ARL4A, ARL8B, ARRB2, ARSD, ARSG, ASNS, ASPH, ASS1, ATF3, ATF4, ATP5ME,
ATP6V0E2, ATP6V1B2, ATP6V1C2, ATP6V1F, ATXN1, ATXN7L2, AXL, AZIN2, B3GNT5, B4GALT5, BACE1, BCAT1, BEGAIN, BEX5, BHLHE40, BIVM, BMP2, BMPR2, BNIP3, BPI, BSN, BST2, BTG3, C1D, C3,
C8orf88, CA2, CABLES1, CALU, CAMK1, CAMSAP2, CAMSAP3, CAMTA2, CARS1, CBX6, CCDC93, CCDC9B, CCL5, CCNA1, CCND2, CCNO, CCSER2, CD101, CD209, CD300LF, CD38, CD6, CD68, CD83, CD86,
CD9, CD93, CDC42BPB, CDIP1, CDK8, CDPF1, CEACAM21, CEBPE, CECR2, CEP170, CFH, CHAC1, CHFR, CHI3L1, CHPT1, CIBAR1, CISH, CITED2, CLASP1, CLEC12A, CLEC1B, CLIC4, CMPK2, CNBP, CNTNAP5,
COPG1, COX20, COXFA4L2, CPNE3, CPNE5, CPVL, CPXM1, CR1, CR2, CRAT, CREB3L2, CREB3L3, CREG1, CRY1, CSF2RB, CSNK2A2, CST7, CTDSP2, CTNS, CTSB, CTTNBP2NL, CTXN1, CYB5A, CYBB, CYFIP1,
CYFIP2, CYP2R1, CYP2S1, CYP4V2, CYTH3, DAGLA, DARS2, DBNDD2, DCAF5, DCBLD2, DDIT4, DDX60, DENND10, DENND11, DENND1A, DENND3, DENND4C, DENND5A, DGKH, DHCR7, DHFR2, DHRS3, DHX58, DIAPH2, DLC1,
DLG5, DLX3, DMXL2, DNAJB2, DNAJB5, DNAJC10, DNASE2, DNM2, DNMT3A, DOCK5, DPYD, DPYSL3, DRAM1, DUSP16, DUSP3, DUSP5, DUSP8, DYNLT5, DYRK3, DZIP1L, ECPAS, EDEM1, EFHC1, EGFL7, EIF1,
EIF2AK2, EIF3C, EIF4EBP1, EMC10, EMP1, ENDOD1, ENOSF1, ENPP2, ENTPD1, ENTPD4, EPB41L5, EPRS1, EPS8, EPSTI1, ERLIN1, ESYT1, EVI5L, EXD2, EXT2, F13A1, FADS2, FAM107B, FAM124A, FAM216A, FAM219A,
FAM43A, FANCF, FBXO6, FBXW10B, FBXW8, FCER2, FCGRT, FER, FERMT1, FERMT3, FGFR1, FGL1, FGR, FIG4, FLG, FLOT1, FLVCR2, FMNL3, FNDC3A, FNDC3B, FNIP2, FOXJ2, FOXO3B, FSTL5, FTO,
FUCA2, FURIN, FUT8, FYCO1, FYN, FYTTD1, FZD4, FZD6, G6PC3, GADD45A, GALNT2, GANC, GARS1, GBE1, GDE1, GDF11, GDNF, GGCX, GGT5, GHSR, GIPC1, GJA1, GK, GKN1, GLB1L2,
GLO1, GLUL, GNS, GPC1, GPHN, GPNMB, GPR141, GPR176, GPR45, GPR63, GPR85, GPRIN3, GPT2, GRB10, GRIN2D, GRN, GSDME, GTF2H4, GUCY2F, GYPC, H1-0, HAPLN4, HEBP2, HEMK2, HERC5,
HERC6, HGSNAT, HINT3, HIP1R, HIPK1, HIVEP2, HOMER2, HOXA13, HPS3, HSPA4L, HSPG2, HYOU1, IARS1, ICAM1, ID1, IDS, IER3, IER5L, IFFO2, IFI27, IFI30, IFI44, IFI44L, IFI6, IFIH1,
IFIT1, IFIT2, IFIT3, IFIT5, IFRD1, IFT140, IGF1R, IGF2BP3, IGFBP2, IGSF9B, IL17RE, IL1R2, IL1RAP, IL2RA, IL7R, INAVA, INHBA, INPP1, INTS10, INTS6L, INTU, IQGAP2, IQSEC2, IRAK2, IRF7,
IRF9, IRS1, IRS2, IRX3, ISG15, ISG20, ITGA5, ITGAM, ITGAX, ITGB1, ITGB2, ITPR2, ITPRIPL2, JDP2, JUN, JUND, KCNE1, KCNMB3, KCNQ5, KCNS3, KCTD12, KCTD13, KCTD15, KDM4C, KHDRBS3,
KIF21B, KIF4B, KIFC3, KITLG, KLF11, KLF3, KLHDC7B, KLHL5, KLHL6, KSR1, LACTB2, LAMA4, LAMP2, LANCL1, LAPTM4B, LARGE1, LDLRAD4, LGALS3, LGALS3BP, LGR4, LIN7A, LIN9, LIPG, LONP1, LONRF1,
LONRF3, LPAR1, LPAR4, LPIN2, LPO, LRP12, LRPAP1, LRRC74A, LRRK2, LSM14A, LURAP1L, LY6E, LYL1, LYRM1, LYZ, LZTS1, MACROD1, MAD1L1, MAFB, MAP4, MAP4K3, MAPK14, MAPKAP1, MAPKAPK3, MARCHF8,
MARK3, MARS1, MARVELD1, MCAM, MCEMP1, MCTP1, MCU, MEIOB, MEIS2, MGAT4A, MGMT, MIA3, MITF, MKRN2, MLKL, MLST8, MMP14, MNDA, MPC1, MPP3, MRC2, MS4A3, MS4A7, MSANTD3, MSN,
MT2A, MTA3, MTHFD1L, MTHFD2, MTHFD2L, MTSS2, MTURN, MUSK, MX1, MX2, MXI1, MXRA7, MYADM, MYC, MYCBP2, MYL12B, MYLIP, MYO1D, MYO1E, N4BP2L1, NABP1, NABP2, NAV2, NAV3, NBDY,
NCAM1, NCAPG, NCF2, NCF4, NCOA7, NDRG1, NDRG2, NECTIN2, NEDD4, NEIL3, NEK6, NES, NFAM1, NIBAN1, NIPSNAP3B, NKAIN1, NLRP12, NOCT, NOD2, NOP14, NOTCH2NLC, NQO2, NR4A1, NRIP3, NRP1,
NRTN, NSMAF, NT5E, NT5M, NTSR1, NUP210, NUP62CL, NUPR1, OAF, OAS1, OAS2, OAS3, OASL, OGFRL1, OLR1, OPN3, OPTN, ORAI3, ORM1, ORMDL1, OSCAR, OTOF, P2RX6, P2RY8, P3H3,
PALS2, PARP14, PARP9, PAX8, PCK2, PCNX2, PDCD6IP, PDGFA, PEA15, PELI3, PEMT, PEPD, PEX10, PFKFB4, PGAP1, PGM2, PHACTR4, PHC2, PHF21A, PHF3, PHGDH, PHKA1, PICALM, PIGY, PIP4P2,
PIP5KL1, PJA1, PKIB, PLAG1, PLK2, PLSCR1, PLTP, PLXDC2, PLXND1, PM20D1, PM20D2, PNOC, PNPLA4, POGLUT2, PON2, POPDC3, PPARD, PPARG, PPCDC, PPM1E, PPP1R14C, PPP2CB, PRAM1, PRDM13, PRKCA,
PRKD2, PRLR, PRMT5, PRMT6, PROSER1, PRR19, PRRT4, PRSS12, PRSS57, PRTN3, PSAT1, PSPH, PSTPIP1, PTCH1, PTGDS, PTP4A2, PTP4A3, PTPMT1, PTPN12, PTPN2, PTPN22, PTPN3, PTPN4, PTX3, PUS1,
PVR, PXK, PYCR1, PYURF, QSOX1, RAB13, RAB31, RAB37, RAB5B, RAB6B, RAB7A, RABAC1, RANBP9, RAP2A, RAP2B, RASL10B, RBFOX2, RBMS2, RDH10, RDH11, RENBP, REPS1, RETN, RFTN1, RGCC,
RGS1, RGS10, RGS16, RHBDD2, RHOC, RNF146, RNF19B, RNF39, RNF41, RNF6, ROS1, RPL22L1, RPN1, RPS4Y1, RRP12, RSAD2, RSPH3, RTN4, RUNX1, RUSC2, RYR2, S100A11, S100P, S1PR3, S1PR5,
SAMD11, SAMD9L, SAP30, SARS1, SBDS, SCARB1, SCD, SCGB1A1, SCGB1D1, SDC3, SDC4, SDCBP, SEC24D, SEH1L, SELENON, SEMA3A, SEMA7A, SEPTIN11, SEPTIN2, SEPTIN4, SERPINA1, SERPINB1, SERPINB10, SERPINE1, SERPINI1,
SESN2, SESN3, SETD7, SEZ6L2, SFTPA2, SFTPD, SGPP1, SIGLEC1, SIGLEC10, SIGLEC11, SIGLEC6, SIGMAR1, SIPA1L2, SIRPA, SIRPB1, SIX1, SKI, SKIL, SLC12A2, SLC12A6, SLC17A5, SLC1A5, SLC22A15, SLC22A4, SLC27A5,
SLC28A3, SLC2A13, SLC2A6, SLC31A1, SLC38A1, SLC38A2, SLC39A11, SLC39A13, SLC39A8, SLC3A2, SLC44A1, SLC7A1, SLC7A11, SLC7A2, SLC7A5, SLC7A7, SLC8A1, SLCO4A1, SLCO4C1, SLFN11, SLFN12L, SLFN5, SLIT3, SLPI, SMAD1,
SMAD7, SMCHD1, SMIM11, SMKR1, SMOX, SMPDL3A, SNAI3, SND1, SNTB1, SNX8, SOCS1, SOCS3, SOCS4, SOCS6, SORL1, SOS1, SP100, SP4, SPAG9, SPARC, SPATC1L, SPATS2L, SPIN4, SPRY1, SPRY2,
SPTBN2, SQOR, SRC, SRI, SRPK1, SSBP2, ST3GAL6, STAC, STARD7, STAT1, STC2, STK4, STON1, STON1-GTF2A1L, STRN3, STX6, STXBP1, STXBP5, SUCNR1, SV2A, SWAP70, SYNGR3, SYT12, SZRD1, TACR1,
TANC1, TANC2, TAX1BP3, TBC1D16, TBC1D20, TBC1D2B, TBC1D32, TBC1D4, TBL1X, TCF7L2, TCFL5, TCHH, TEX54, TFEC, TFRC, TGFBR1, TGFBR2, TGM3, THAP10, TLR1, TLR4, TM6SF1, TMBIM1, TMC8, TMEM158,
TMEM170B, TMEM255B, TMEM45A, TMT1B, TMTC2, TNFAIP3, TNFRSF10B, TNFSF9, TNPO3, TOX, TP53INP1, TPM4, TREM1, TREM2, TREML1, TREML2, TRERF1, TRHDE, TRIB2, TRIB3, TRIM14, TRIM16, TRIO, TRIP10, TRIQK,
TRPA1, TSC22D3, TSHZ3, TSLIG3A, TSPOAP1, TSPYL4, TSSK6, TTC9C, TTLL10, TUBA1A, TUBE1, TUBGCP3, TUSC1, TUT4, TWF1, TWSG1, TXNDC5, UACA, UBALD2, UBB, UBQLN1, ULBP1, ULK1, UNC13B, UNC13D,
URI1, USP14, USP22, USP48, USP53, VASH1, VAT1, VEGFA, VIT, VPS35L, VPS37A, VSIG10, VSIG2, WARS1, WASF1, WIPI1, WNT7B, WRNIP1, WSB2, XAF1, XBP1, XIRP1, XPNPEP1, XPNPEP2, XPOT,
XXYLT1, YARS1, YBX3, ZBTB16, ZC4H2, ZEB1, ZFAND3, ZFP14, ZIC2, ZIM3, ZMAT1, ZMYM2, ZNF134, ZNF160, ZNF185, ZNF205, ZNF234, ZNF25, ZNF274, ZNF275, ZNF28, ZNF286A, ZNF302, ZNF304, ZNF350,
ZNF367, ZNF438, ZNF506, ZNF566, ZNF569, ZNF586, ZNF605, ZNF614, ZNF655, ZNF669, ZNF697, ZNF717, ZNF75A, ZNF772, ZNF791, ZNF8, ZNF804A, ZNF83, ZNF845, ZNF888, ZNF891, ZNF91, ZRANB1

Study: GSE185519
